# Clonal Replacement Tumor-Specific Pd-1 GSE123812 1

Organism: Homo sapiens
Source: Enrichr library RNAseq Automatic GEO Signatures Human
Set type: genes differentially expressed between conditions of a GEO RNA-seq study

Up-regulated or higher (250):
AC006978.6, ACSL4, ACTN4, ACVR1, ADAM19, ADPRH, AHNAK, AHR, AMMECR1, ANKRD33B, ANTXR2, ANXA2, ANXA5, APOBEC3C, ARAP2, ARHGAP10, ARHGAP11A, ARHGAP31, ARHGEF12, ARID5B, ASPM, ATAD2, ATP1B1, ATP2B1, ATP2B4,
ATXN1, ATXN7L1, B3GNT5, BACE1, BARD1, BIRC3, BTG3, BUB1, C2CD4D, C4orf50, CALHM2, CAPN2, CARD16, CASK, CASP8, CCDC13, CCDC141, CCR10, CCR4, CCR6, CD58, CDC42EP3, CDCA7, CDHR3, CEACAM4,
CENPE, CENPF, CEP128, CEP55, CEP78, CHST11, CHST7, CIT, CLDND1, CLIC1, CLSPN, CNTNAP1, CREB3L2, CSF1, CTLA4, DENND10, DGKH, DLG3, DMPK, DMWD, DNAAF9, DOK2, DUSP1, DUSP10, DUSP16,
DUSP4, E2F2, ELOVL5, ENTPD1, EZH2, EZR, F5, FAM53B, FAS, FCRL3, FGFR1, FHIP2A, FOSL2, FOXP3, GALM, GBP2, GBP5, GCNT4, GDPD5, GLB1, GLCCI1, GPR15, GPRIN3, H2AC13, H2AC14,
H2AC16, H3C3, H3C7, HERPUD1, HLA-DRB1, HMCN1, HMGA2, HNRNPLL, IDS, IFI16, IKZF2, IKZF3, IKZF4, IL10RA, IL12RB2, IL18R1, IL1R1, IL2RA, IL2RB, IL7, INPP5F, IQGAP2, ITGB1, ITGB1P1, JAKMIP1,
KALRN, KAT2B, KATNAL1, KIF11, KLRB1, LDLRAD4, LGALS1, LGALS3, LIMA1, LINC02694, LMNA, LMNB1, LRIG1, LRP8, LRRC32, LST1, MAF, MAP3K5, MBOAT1, MECOM, MEX3C, MIB1, MICAL2, MKI67, MRE11,
MYBL1, MYO1F, MYO5A, MYO5C, NABP1, NAMPT, NAP1L4P1, NCAPH, NCF4, NIBAN1, NUSAP1, OPTN, OSBPL3, PALM2AKAP2, PAM, PARP14, PDE4A, PDP1, PELI1, PHACTR2, PHTF2, PMAIP1, PPP1R15A, PRC1, PRDM1,
PRDM8, PREX1, PTTG1, PYHIN1, RAB11FIP1, RAB37, RAP1GAP2, RAP1GDS1, RBMS3, RDX, RGPD1, RGS1, RNF19A, RORA, RRM2, RTKN2, S100A10, S100A4, SAMSN1, SAP30, SAT1, SELP, SEMA3G, SETD7, SGMS1,
SHMT2, SLA, SLAMF1, SLC14A1, SLC4A7, SLC6A6, SLFN11, SMAD3, SMC4, SMC6, SMIM35, SMS, SP140, SPSB1, SRGAP2, ST8SIA4, STAM, STIMATE, SWAP70, SYNE2, SYT11, TBK1, TENT5C, TFRC, THEM5,
TIAM1, TIGIT, TMT1A, TNFRSF18, TNFRSF1B, TOP2A, TOX, TP53INP1, TPM4, TRAF1, TRAF5, TTC39C, TTYH2, USP15, VAV3, WEE1, YWHAH, ZBTB38, ZC3H12D, ZCCHC14, ZFYVE28, ZNF532, ZNF831, ZNRF2, ZSCAN9

Down-regulated or lower (250):
ABCB1 ABLIM1 AC016739.2 AC240274.1 ACSL6 ACTN1 ADA2 ADD2 ADGRA3 ADGRE1 ADGRE4P ADGRL1 ADPRM AEBP1 AIF1 AK5 ALS2CL AMIGO1 ANK3 ANKRD36BP2 ANKRD55 AOAH APBA2 APEX1 APP
ARL2BP ARMH1 ARRB1 ATF4P3 ATM ATP10A AXIN2 B4GALT4 BACH2 BAG3 BCL11B BNIP3 CA6 CACNA1I CAMK1D CARMIL1 CASP10 CASS4 CCDC112 CCR7 CD200R1 CD40LG CD48 CD55 CD7
CDCA7L CDK6 CEP63 CERS6 CHD7 CHI3L2 CIAPIN1 CLNS1A COX6C COX7C CPLANE1 CR1 CR2 DENND5A DHRS3 DOCK9 DYNC2I1 EDAR EEA1 EEF1A1 EEF1B2 EEF1B2P3 EEF1G EIF3E EPHA1
EPHX2 EPPK1 FAM117B FAM153A FAM231D FHIT FLOT1 FMNL3 GCSAM GIMAP2 GIMAP5 GIMAP8 GNAI1 GP5 GPRASP1 GYPC H1-0 HIPK2 HOOK1 ID2 IGF1R IL4R IL6ST IL7R IRAG2
ITGA1 ITGA6 KLHL29 LGALS3BP LMO7 LRP1 LRP6 LRRN3 MAGI3 MAML2 MAN1C1 MBNL3 MEF2A MGAT4A MMP28 MPP7 MTA3 NBEA NBPF19 NDFIP1 NELL2 NET1 NIN NKD1 NME4
NOG NOSIP NPAS2 NPM1 NR3C2 NRIP1 NUCB2 OBSCN OCRL OXNAD1 PALS2 PCED1B PDE7A PECAM1 PFKFB2 PIK3CD PITPNC1 PLAC8 PLAG1 PLCL2 PLEK PLEKHB1 PLXDC1 PRKCA PRKD3
PRMT2 PTK2 PYCR2 RALGPS2 RBMS1 RECK RGS10 RIPOR2 RNF138 RNF144A RNF157 RP11-572P18.1 RPL10A RPL17 RPL19 RPL21 RPL22 RPL23 RPL24 RPL27 RPL3 RPL34 RPL35A RPL36A RPL38
RPL39 RPL4 RPL7 RPL7A RPL9 RPLP0 RPLP2 RPS10 RPS15A RPS20 RPS23 RPS23P8 RPS24 RPS27A RPS28 RPS3A RPS5 RPS6 RPSA SATB1 SCML1 SCML4 SDK2 SELENON SEMA4D
SERINC5 SFMBT2 SHISAL2A SLC22A23 SNPH SNTB1 SORCS3 SREBF1 SSBP3 ST13 STK17A STK26 SUPT3H SVIL SVIP SYNJ2 TAF4B TARBP1 TC2N TCEA3 TCF7 TENM1 TESPA1 TGFBR2 THEMIS
TMEM71 TMIGD2 TMOD2 TNFRSF10D TOP1MT TPCN1 TPT1 TRABD2A TRAT1 TRIM44 TSHZ1 TSHZ2 TTC28 UBE2E3 USP44 VIPR1 WNT7A XKRX ZBTB18 ZDHHC2 ZNF204P ZNF516 ZNF609 ZNF629 ZNF91

Study: GSE123812
